Organism: Mus musculus
Source: Enrichr library Drug Perturbations from GEO
Set type: genes differentially expressed after treatment with a drug or compound
Resource: http://www.ncbi.nlm.nih.gov/geo/

Up-regulated or higher (333):
Ipo5, Prdx1, Lst1, Hnrnpa3, Pcna, Gapdh, Gm6793, Hsp90aa1, Pnp2, Myl10, Scarna13, Fbl, Laptm5, Ern1, Gm6682, Pcp4l1, Mlec, Tubb4b, Atp5mc3, Rmnd5b, Gbp4, Hspa5, Cacybp, Cd180, P4hb,
Chlsn, Pitpna, Coro2a, Gnl3, Prim1, Ergic1, Cpsf3, Srpk1, Micos10, Sec61g, Fkbp2, Cux1, Actg1, Cnbp, Srsf6, Atic, Snrpd3, Atp5f1c, Hspd1, Hmgb2, Itgae, Fyb2, Anp32a, Tap1, Creb5,
Arhgdib, Jdp2, Dut, Slc16a12, Psmb2, Bag1, Mela, Hsp90ab1, Sell, Pik3cd, Ppia, Nup210, Alox5ap, Tap2, Pgk1, Snd1, S100a4, E2f1, Tmem14c, Anp32e, Cbx5, Tmed2, Adgre5, Naa50, Rsl1d1,
Ranbp1, Hnrnpu, Mdh2, Cdc6, Ywhah, Eif3a, Bmal1, Pygm, Gm10481, Orc6, Srm, Ehd4, Itih5, Mcm6, Ssrp1, Ssr3, Ptbp1, Gpx1, Rtn3, Gm5766, Lgals3bp, Taf10, Mcm2, BC005685, Sec61a1,
Rbm3, Gm12070, Cse1l, Gorasp2, Trip13, Nrgn, Nutf2, Pdia3, Anp32b, Psme3, Serf2, Snord14e, Gbp6, Fam162a, Eef1g, Eif1ax, Pclaf, Arpc2, Timm23, Cox7b, Mcm5, Pik3r1, Lcp1, Rexo2, Dctpp1,
Uchl5, Pole, Mrpl12, Clspn, Ilk, Fmnl2, Eif5a, BC147527, Tubb5, Selp, Rpl36al, Dnmt1, Calm1, Snu13, Atp5mc1, Gp9, Mrto4, Tuba1c, Fads1, Txn1, Ndufb6, Parvg, Tmx2, Ybx3, Traf3ip2,
Cct6a, Cope, Gng11, Gm6981, Tbxas1, Spcs1, Wdhd1, Srsf2, Pnp, Xpo1, Phb2, Gucy1a1, Eif4g1, Dnajc15, Cct5, Snord14d, Rpn1, Acox1, Kpna2, Anxa6, C1qbp, Mrps28, Cct3, Syncrip, Mcm3,
Psme1, Txn2, Tra2b, Psmb8, Rgs18, Glrx3, Psmc3, Ybx1, Bkgd, Paics, Ywhag, Snora23, Plp2, Hnrnpf, Lig1, Pdia6, Fut8, Oasl2, Cct8, Serbp1, Clnk, Dnajc9, AU019823, Mlkl, Mif,
Eftud2, Abcg3, Nop58, Nhp2, Tuba1b, Thbs1, Syce2, Nap1l1, Nop56, Capzb, Morf4l2, Ahsa1, Noc2l, Hprt1, Ptp4a3, Tfdp1, Topbp1, Snora7a, Nop10, Sema4a, Chaf1a, Ahcy, Fads3, Hmga1b, Gbp11,
Nedd9, Arhgap6, Krtcap2, Ssr2, Trpc6, Alg8, Slc25a5, Dkc1, Snrpa, Ipo7, Tomm6, Ostc, Mrpl36, Stt3a, Lax1, Serp1, Npm1, Rnaseh2b, Cdc14a, Itgam, Gpx3, Cfl1, Slc7a5, Rs5-8s1, Cyb5a,
Nme2, Aldh2, Slc13a2, Fxyd5, Psmb9, Ywhae, Pnn, Coxfa4, Psme2, Hnrnpd, Fyb1, Magt1, Cdk4, Sec61b, Cnot9, Tk1, Hdlbp, Lancl2, Dctd, Cysltr2, Tcp1, Dhx9, Odc1, Ran, Pa2g4,
Gbp9, Pim1, Eif4a1, Siva1, Cops3, Phb1, Snrpd2, Tipin, Rrm1, Hspa8, 9030619P08Rik, Lmnb1, Lsp1, Timm13, Cct7, Ssr4, Coro1a, Ttpa, Nme1, Chad, Set, Arhgdia, Hipk1, Selenoh, Fam111a,
Ccdc38, Actb, Uhrf1, Ak2, H2az1, Ppm1g, Nudc, Jpt2, Hspa4, Rbbp7, Snx5, Hnrnpdl, Pycard, Spcs3, Snrpd1, Ccna2, Ptges3, Gm5523, Taf1d, Cks1b, Psma7, Hspe1, Trim14, Dek, Ywhaq,
Rpn2, Kars1, Fads2, Pabpc4, Tex2, Rftn1, Cenps, Ldha

Down-regulated or lower (267):
Rab37, S100a9, Zfp1003, Slc22a3, H2ac7, Zfpm1, Runx1, Ifitm1, Rec8, Acyp1, Zfp36l2, Procr, Kit, Adgrg1, Ccnd2, Rps5, H2ac15, Sdcbp, H2ac22, Galt, Gimap6, Tmsb10, Nop53, Klk8, H1f0,
Trmt112, Mir21a, Rpl38, Iqgap2, Use1, Avl9, Dkkl1, Clec2d, Snord32a, Pdzk1ip1, H2bc6, Rps26, Txnip, Erdr1x, Vamp8, Tmbim1, H2-Q6, Rn4.5s, Card19, Cited2, Ypel3, Lat, Insig1, Gstm1, Fau,
Cox6b2, Cd24a, Map1lc3b, Rpl3, Pf4, Tns2, Crtc2, Lamtor4, H2ac21, Sirpa, Cd27, Scarna17, Gstm5, Art4, Snord118, Cdk6, Tcn2, Msi2, Mdga1, Serinc3, Maged1, Kmt2a, Lgals1, H2bc14, Prr13,
Ier3, Ulk1, Nkg7, Rap1b, Tnfrsf13c, Foxj2, H3f3b, Ctla2b, Trim56, Gcnt2, Hid1, Kctd1, Hba-a1, Dpf2, Paip2, Apoe, Vim, Mir692-1, Gm2a, Eif4ebp2, H4c14, H2ac19, Chd3, Hbb-b1, Gm5859,
Abr, Cnn2, Eif3k, Adi1, Abcg1, H4c8, Mpl, Eya2, Myb, Serpinf1, H2bc13, Ubb-ps, Galnt6, Ogt, Muc13, Cmtm7, H2ac18, Rpl21, Camp, Anxa5, Lmo2, H2bc23, Gm6710, Ctla2a, H4c2,
Vat1, Angpt1, Rabac1, Lat2, Snord49b, Psenen, Etv6, Crlf2, Erg, Gata2, Mpo, Emp3, BC028528, Zfp36, Marcks, Cd34, Nfix, Snord3a, Septin9, Rpl35a, Khk, Dach1, Slc2a3, H4c16, Rps27rt,
Rps19, Esam, Pbx1, Smad3, H4c1, Nupr1, Ctsl, Prtn3, Trim47, Gm3892, H2ac23, Bloc1s1, Ftl1, Fli1, Ier2, Cops9, H3c11, H4c9, Foxo3, Gm2026, Fam120aos, S100a11, Cdkn1b, Ddah2, Cirbp,
Dazap2, Rpl36, Fnbp1l, Dusp1, Jund, Spn, Mllt3, HIST1H2AP, Foxred2, Bcl11a, Ltb, Hbb-bt, Coro7, H3c10, H2bc7, Bgn, Tal1, Pdk2, Rela, Rmrp, H2-Aa, H3c13, Crebbp, Myct1, H2bc8,
Ddx5, Vezf1, H2ac6, Jun, Rpl23, Egr1, Arid1b, Pfdn5, Phpt1, Ptms, Cstb, Krt18, Csnk1e, Nfe2, Sox4, Plek, Cd63, H1f2, Rpl28, S100a8, Meis1, Glul, Igfbp4, Myl12b, Klhl24,
Sp1, Pan3, F2r, Tmem40, Lamp2, Inka1, Hnrnph3, H4c4, Rps14, Ramp1, Cox17, Vamp5, H4c3, Marveld1, Rbm38, Erich1, Plcb2, Gm14434, Crip1, Smim24, Ripor2, Runx3, H3c4, Pitpnc1, Rps28,
Plxnc1, Ndrg1, Uqcrh, Dapp1, Snord3b4, Uba52, Pnrc1, Tmem223, Shisa5, H3c3, Rbp1, Rnu2-10, Cpne2, Tfr2, Nipsnap2, Ocrl, Rps29

Gene set: estradiol 5757 mouse GSE52711 sample 3118
Study: GSE52711
